Trametinib_NCI-H2030
Homo sapiens, Harmonizome dataset Tahoe Therapeutics Tahoe 100M Perturbation Atlas

Trametinib perturbation in NCI-H2030 cell line (Tahoe Therapeutics)

Set type: drug perturbation
Association: gene-drug perturbation associations by differential expression of gene following drug perturbation
Measurement: gene expression by RNA-seq

Increased expression (100):
- PM20D1 (peptidase M20 domain containing 1)
- FGB (fibrinogen beta chain)
- BASP1 (brain abundant membrane attached signal protein 1)
- PDE4D (phosphodiesterase 4D)
- FGA (fibrinogen alpha chain)
- TXNRD1 (thioredoxin reductase 1)
- FGG (fibrinogen gamma chain)
- CYP1B1 (cytochrome P450 family 1 subfamily B member 1)
- EEF2 (eukaryotic translation elongation factor 2)
- CYP24A1 (cytochrome P450 family 24 subfamily A member 1)
- NTN4 (netrin 4)
- SYNE2 (spectrin repeat containing nuclear envelope protein 2)
- AKAP12 (A-kinase anchoring protein 12)
- STAT3 (signal transducer and activator of transcription 3)
- LMNA (lamin A/C)
- GRAMD1B (GRAM domain containing 1B)
- MYOF (myoferlin)
- FLNA (filamin A)
- RPL3 (ribosomal protein L3)
- CALR (calreticulin)
- SCD (stearoyl-CoA desaturase)
- PLS3 (plastin 3)
- MYH9 (myosin heavy chain 9)
- RNF213 (ring finger protein 213)
- KLF6 (KLF transcription factor 6)
- HMOX1 (heme oxygenase 1)
- PDE10A (phosphodiesterase 10A)
- KYNU (kynureninase)
- BMP5 (bone morphogenetic protein 5)
- NNMT (nicotinamide N-methyltransferase)
- RPS4Y1 (ribosomal protein S4 Y-linked 1)
- EFNA1 (ephrin A1)
- NR4A2 (nuclear receptor subfamily 4 group A member 2)
- ZFHX3 (zinc finger homeobox 3)
- HSPB1 (heat shock protein family B (small) member 1)
- TPM4 (tropomyosin 4)
- B2M (beta-2-microglobulin)
- NUCKS1 (nuclear casein kinase and cyclin dependent kinase substrate 1)
- SMOC1 (SPARC related modular calcium binding 1)
- PHLDB2 (pleckstrin homology like domain family B member 2)
- LOC102724023 (glutamine amidotransferase class 1 domain containing 3B)
- PLEC (plectin)
- SOX4 (SRY-box transcription factor 4)
- ZFP36L1 (ZFP36 like 1 zinc finger CCCH-type)
- EDIL3 (EGF like and discoidin domains 3)
- RBMS3 (RNA binding motif single stranded interacting protein 3)
- NTM (neurotrimin)
- BICC1 (BicC family RNA binding protein 1)
- HNRNPA1 (heterogeneous nuclear ribonucleoprotein A1)
- ZBTB20 (zinc finger and BTB domain containing 20)
- MT1X (metallothionein 1X)
- ACTG1 (actin gamma 1)
- NAMPT (nicotinamide phosphoribosyltransferase)
- LAMA5 (laminin subunit alpha 5)
- GALNT2 (polypeptide N-acetylgalactosaminyltransferase 2)
- TNS3 (tensin 3)
- HDGF (heparin binding growth factor)
- PPP1R15A (protein phosphatase 1 regulatory subunit 15A)
- ARRDC3 (arrestin domain containing 3)
- INHBA (inhibin subunit beta A)
- POTEF (POTE ankyrin domain family member F)
- PABPN1 (poly(A) binding protein nuclear 1)
- CAVIN1 (caveolae associated protein 1)
- VSIG2 (V-set and immunoglobulin domain containing 2)
- CNRIP1 (cannabinoid receptor interacting protein 1)
- MYL6 (myosin light chain 6)
- EIF4A1 (eukaryotic translation initiation factor 4A1)
- CAP1 (cyclase associated actin cytoskeleton regulatory protein 1)
- TPI1 (triosephosphate isomerase 1)
- KIAA0319 (KIAA0319)
- HLA-B (major histocompatibility complex, class I, B)
- NEBL (nebulette)
- HLA-A (major histocompatibility complex, class I, A)
- PTEN (phosphatase and tensin homolog)
- IGFBP3 (insulin like growth factor binding protein 3)
- UBC (ubiquitin C)
- NR4A3 (nuclear receptor subfamily 4 group A member 3)
- NDRG1 (N-myc downstream regulated 1)
- IGFBP4 (insulin like growth factor binding protein 4)
- RHOV (ras homolog family member V)
- HSP90AB1 (heat shock protein 90 alpha family class B member 1)
- RAD51B (RAD51 paralog B)
- BAZ2B (bromodomain adjacent to zinc finger domain 2B)
- UQCRB (ubiquinol-cytochrome c reductase binding protein)
- LDHA (lactate dehydrogenase A)
- PDXK (pyridoxal kinase)
- THSD7A (thrombospondin type 1 domain containing 7A)
- PRKN (parkin RBR E3 ubiquitin protein ligase)
- HNRNPH3 (heterogeneous nuclear ribonucleoprotein H3)
- CCL2 (C-C motif chemokine ligand 2)
- ID3 (inhibitor of DNA binding 3)
- TGFB2 (transforming growth factor beta 2)
- NPM1 (nucleophosmin 1)
- RAB9A (RAB9A, member RAS oncogene family)
- FAM168A (family with sequence similarity 168 member A)
- ASPH (aspartate beta-hydroxylase)
- PSMD11 (proteasome 26S subunit, non-ATPase 11)
- ENAH (ENAH actin regulator)
- SFTPA2 (surfactant protein A2)
- HGS (hepatocyte growth factor-regulated tyrosine kinase substrate)

Decreased expression (100):
- MT2A (metallothionein 2A)
- HSP90AA1 (heat shock protein 90 alpha family class A member 1)
- HSPA5 (heat shock protein family A (Hsp70) member 5)
- GAPDH (glyceraldehyde-3-phosphate dehydrogenase)
- DOCK4 (dedicator of cytokinesis 4)
- TFPI2 (tissue factor pathway inhibitor 2)
- ROBO2 (roundabout guidance receptor 2)
- ZFAND3 (zinc finger AN1-type containing 3)
- SRGAP1 (SLIT-ROBO Rho GTPase activating protein 1)
- RBM39 (RNA binding motif protein 39)
- IER3 (immediate early response 3)
- FMNL2 (formin like 2)
- UBASH3B (ubiquitin associated and SH3 domain containing B)
- FTH1 (ferritin heavy chain 1)
- CXCL8 (C-X-C motif chemokine ligand 8)
- RICTOR (RPTOR independent companion of MTOR complex 2)
- PARD3 (par-3 family cell polarity regulator)
- TRIO (trio Rho guanine nucleotide exchange factor)
- MKLN1 (muskelin 1)
- HSP90B1 (heat shock protein 90 beta family member 1)
- EIF1 (eukaryotic translation initiation factor 1)
- SLC38A2 (solute carrier family 38 member 2)
- PTK2 (protein tyrosine kinase 2)
- WDR43 (WD repeat domain 43)
- PUM2 (pumilio RNA binding family member 2)
- THSD4 (thrombospondin type 1 domain containing 4)
- NFAT5 (nuclear factor of activated T cells 5)
- TM4SF1 (transmembrane 4 L six family member 1)
- PDLIM5 (PDZ and LIM domain 5)
- KCNQ5 (potassium voltage-gated channel subfamily Q member 5)
- SMURF2 (SMAD specific E3 ubiquitin protein ligase 2)
- SLC38A1 (solute carrier family 38 member 1)
- SPRED2 (sprouty related EVH1 domain containing 2)
- STC1 (stanniocalcin 1)
- VIM (vimentin)
- NEDD4L (NEDD4 like E3 ubiquitin protein ligase)
- DST (dystonin)
- ZNF207 (zinc finger protein 207)
- NRG1 (neuregulin 1)
- USP3 (ubiquitin specific peptidase 3)
- ERRFI1 (ERBB receptor feedback inhibitor 1)
- USP34 (ubiquitin specific peptidase 34)
- ASH1L (ASH1 like histone lysine methyltransferase)
- AGO2 (argonaute RISC catalytic component 2)
- ASAP1 (ArfGAP with SH3 domain, ankyrin repeat and PH domain 1)
- SPAG9 (sperm associated antigen 9)
- RERE (arginine-glutamic acid dipeptide repeats)
- RPS6 (ribosomal protein S6)
- FBXO11 (F-box protein 11)
- MAPK8 (mitogen-activated protein kinase 8)
- GPRC5A (G protein-coupled receptor class C group 5 member A)
- NOP58 (NOP58 ribonucleoprotein)
- RASAL2 (RAS protein activator like 2)
- PPP2R2A (protein phosphatase 2 regulatory subunit Balpha)
- RBM25 (RNA binding motif protein 25)
- ITGA2 (integrin subunit alpha 2)
- PITPNC1 (phosphatidylinositol transfer protein cytoplasmic 1)
- COG5 (component of oligomeric golgi complex 5)
- PSMD14 (proteasome 26S subunit, non-ATPase 14)
- RPLP0 (ribosomal protein lateral stalk subunit P0)
- SIPA1L1 (signal induced proliferation associated 1 like 1)
- NAV3 (neuron navigator 3)
- WAC (WW domain containing adaptor with coiled-coil)
- ANKRD11 (ankyrin repeat domain 11)
- TMEM131 (transmembrane protein 131)
- HMGA1 (high mobility group AT-hook 1)
- BIRC6 (baculoviral IAP repeat containing 6)
- SLC4A7 (solute carrier family 4 member 7)
- TBC1D8 (TBC1 domain family member 8)
- AP2B1 (adaptor related protein complex 2 subunit beta 1)
- RPL35A (ribosomal protein L35a)
- RPS25 (ribosomal protein S25)
- VEZT (vezatin, adherens junctions transmembrane protein)
- TOP1 (DNA topoisomerase I)
- ERO1A (endoplasmic reticulum oxidoreductase 1 alpha)
- NHSL1 (NHS like 1)
- ARIH1 (ariadne RBR E3 ubiquitin protein ligase 1)
- PHLDA1 (pleckstrin homology like domain family A member 1)
- EPG5 (ectopic P-granules 5 autophagy tethering factor)
- CDCP1 (CUB domain containing protein 1)
- PDIA3 (protein disulfide isomerase family A member 3)
- MAP1LC3B (microtubule associated protein 1 light chain 3 beta)
- RPLP1 (ribosomal protein lateral stalk subunit P1)
- RPS16 (ribosomal protein S16)
- SAMD4A (sterile alpha motif domain containing 4A)
- DIP2B (DIP2 acetate--CoA ligase B (putative))
- ARID4B (AT-rich interaction domain 4B)
- COXFA4L3 (cytochrome c oxidase associated subunit FA4L3)
- EGR1 (early growth response 1)
- NIPBL (NIPBL cohesin loading factor)
- FUS (FUS DNA/RNA binding protein)
- KIF5B (kinesin family member 5B)
- UBE2D3 (ubiquitin conjugating enzyme E2 D3)
- ECT2 (epithelial cell transforming 2)
- ERBIN (erbb2 interacting protein)
- RPS20 (ribosomal protein S20)
- RPL19 (ribosomal protein L19)
- GNB1 (G protein subunit beta 1)
- MAP4K5 (mitogen-activated protein kinase kinase kinase kinase 5)
- FGD6 (FYVE, RhoGEF and PH domain containing 6)
